Adagrasib_NCI-H23
Homo sapiens, Harmonizome dataset Tahoe Therapeutics Tahoe 100M Perturbation Atlas

Adagrasib perturbation in NCI-H23 cell line (Tahoe Therapeutics)

Set type: drug perturbation
Association: gene-drug perturbation associations by differential expression of gene following drug perturbation
Measurement: gene expression by RNA-seq

Increased expression (100):
- PDE4D (phosphodiesterase 4D)
- PDE10A (phosphodiesterase 10A)
- HSP90AB1 (heat shock protein 90 alpha family class B member 1)
- RAD51B (RAD51 paralog B)
- YBX3 (Y-box binding protein 3)
- BMP5 (bone morphogenetic protein 5)
- IFI6 (interferon alpha inducible protein 6)
- DENND5B (DENN domain containing 5B)
- AHNAK (AHNAK nucleoprotein)
- STAT3 (signal transducer and activator of transcription 3)
- EEF2 (eukaryotic translation elongation factor 2)
- IGF1R (insulin like growth factor 1 receptor)
- CSDE1 (cold shock domain containing E1)
- SYNE2 (spectrin repeat containing nuclear envelope protein 2)
- EIF2AK2 (eukaryotic translation initiation factor 2 alpha kinase 2)
- TXNRD1 (thioredoxin reductase 1)
- KDM3A (lysine demethylase 3A)
- PTMA (prothymosin alpha)
- RNF213 (ring finger protein 213)
- PRELID2 (PRELI domain containing 2)
- MBNL2 (muscleblind like splicing regulator 2)
- NCOA7 (nuclear receptor coactivator 7)
- BASP1 (brain abundant membrane attached signal protein 1)
- ERC1 (ELKS/RAB6-interacting/CAST family member 1)
- ZBTB20 (zinc finger and BTB domain containing 20)
- ANKRD36 (ankyrin repeat domain 36)
- BBX (BBX high mobility group box domain containing)
- PARP14 (poly(ADP-ribose) polymerase family member 14)
- CEP250 (centrosomal protein 250)
- RPS3 (ribosomal protein S3)
- EEF1A1 (eukaryotic translation elongation factor 1 alpha 1)
- DSPP (dentin sialophosphoprotein)
- WWOX (WW domain containing oxidoreductase)
- TOP2A (DNA topoisomerase II alpha)
- HDGF (heparin binding growth factor)
- ANKRD36B (ankyrin repeat domain 36B)
- PCLO (piccolo presynaptic cytomatrix protein)
- MED13L (mediator complex subunit 13L)
- UBE2H (ubiquitin conjugating enzyme E2 H)
- RPL3 (ribosomal protein L3)
- PHF21A (PHD finger protein 21A)
- RERE (arginine-glutamic acid dipeptide repeats)
- ADGRG6 (adhesion G protein-coupled receptor G6)
- ROBO1 (roundabout guidance receptor 1)
- ADAR (adenosine deaminase RNA specific)
- SSH2 (slingshot protein phosphatase 2)
- RPL37 (ribosomal protein L37)
- CUL4B (cullin 4B)
- GOLGB1 (golgin B1)
- TNRC6B (trinucleotide repeat containing adaptor 6B)
- SPTBN1 (spectrin beta, non-erythrocytic 1)
- RNF145 (ring finger protein 145)
- RPL4 (ribosomal protein L4)
- UBC (ubiquitin C)
- XPO1 (exportin 1)
- CANX (calnexin)
- HLA-B (major histocompatibility complex, class I, B)
- STAT1 (signal transducer and activator of transcription 1)
- ADARB2 (adenosine deaminase RNA specific B2 (inactive))
- PDE4B (phosphodiesterase 4B)
- DSCAM (DS cell adhesion molecule)
- PLS3 (plastin 3)
- AEBP2 (AE binding protein 2)
- RPS12 (ribosomal protein S12)
- MYL6 (myosin light chain 6)
- LPP (LIM domain containing preferred translocation partner in lipoma)
- KMT2A (lysine methyltransferase 2A)
- ENO1 (enolase 1)
- ZNF292 (zinc finger protein 292)
- HELB (DNA helicase B)
- SENP6 (SUMO specific peptidase 6)
- SET (SET nuclear proto-oncogene)
- ETV6 (ETS variant transcription factor 6)
- HNRNPU (heterogeneous nuclear ribonucleoprotein U)
- SFTPA2 (surfactant protein A2)
- MDM2 (MDM2 proto-oncogene)
- SCD (stearoyl-CoA desaturase)
- SNAP25 (synaptosome associated protein 25)
- APOLD1 (apolipoprotein L domain containing 1)
- NR4A3 (nuclear receptor subfamily 4 group A member 3)
- UTRN (utrophin)
- YWHAE (tyrosine 3-monooxygenase/tryptophan 5-monooxygenase activation protein epsilon)
- ATP1B3 (ATPase Na+/K+ transporting subunit beta 3)
- HNRNPA1 (heterogeneous nuclear ribonucleoprotein A1)
- ZBTB1 (zinc finger and BTB domain containing 1)
- LMNA (lamin A/C)
- ZBTB10 (zinc finger and BTB domain containing 10)
- OGA (O-GlcNAcase)
- NPM1 (nucleophosmin 1)
- LATS2 (large tumor suppressor kinase 2)
- PTEN (phosphatase and tensin homolog)
- PHF3 (PHD finger protein 3)
- SNRNP200 (small nuclear ribonucleoprotein U5 subunit 200)
- MACROD2 (mono-ADP ribosylhydrolase 2)
- ANP32A (acidic nuclear phosphoprotein 32 family member A)
- MKI67 (marker of proliferation Ki-67)
- MYH9 (myosin heavy chain 9)
- ITPR2 (inositol 1,4,5-trisphosphate receptor type 2)
- EIF4B (eukaryotic translation initiation factor 4B)
- VCL (vinculin)

Decreased expression (100):
- AKAP12 (A-kinase anchoring protein 12)
- EGR1 (early growth response 1)
- TFPI2 (tissue factor pathway inhibitor 2)
- KPNA4 (karyopherin subunit alpha 4)
- MCL1 (MCL1 apoptosis regulator, BCL2 family member)
- SLC4A7 (solute carrier family 4 member 7)
- PHLDA1 (pleckstrin homology like domain family A member 1)
- SMURF2 (SMAD specific E3 ubiquitin protein ligase 2)
- RAB7A (RAB7A, member RAS oncogene family)
- THSD4 (thrombospondin type 1 domain containing 4)
- POTEF (POTE ankyrin domain family member F)
- TMSB10 (thymosin beta 10)
- GAPDH (glyceraldehyde-3-phosphate dehydrogenase)
- TM4SF1 (transmembrane 4 L six family member 1)
- EXT1 (exostosin glycosyltransferase 1)
- ITGB1 (integrin subunit beta 1)
- NABP1 (nucleic acid binding protein 1)
- RPL35A (ribosomal protein L35a)
- MYL12B (myosin light chain 12B)
- CDK17 (cyclin dependent kinase 17)
- SRGAP1 (SLIT-ROBO Rho GTPase activating protein 1)
- KCNMA1 (potassium calcium-activated channel subfamily M alpha 1)
- STC1 (stanniocalcin 1)
- HMGA2 (high mobility group AT-hook 2)
- MARCHF4 (membrane associated ring-CH-type finger 4)
- MDGA2 (MAM domain containing glycosylphosphatidylinositol anchor 2)
- DOCK5 (dedicator of cytokinesis 5)
- PFN1 (profilin 1)
- FMNL2 (formin like 2)
- MT2A (metallothionein 2A)
- ACTN1 (actinin alpha 1)
- CDCP1 (CUB domain containing protein 1)
- ACTG1 (actin gamma 1)
- RTN4 (reticulon 4)
- NTSR1 (neurotensin receptor 1)
- MTHFD1L (methylenetetrahydrofolate dehydrogenase (NADP+ dependent) 1 like)
- PABPC1 (poly(A) binding protein cytoplasmic 1)
- SPRED2 (sprouty related EVH1 domain containing 2)
- PITPNC1 (phosphatidylinositol transfer protein cytoplasmic 1)
- ARPC2 (actin related protein 2/3 complex subunit 2)
- ITGA2 (integrin subunit alpha 2)
- AFF3 (ALF transcription elongation factor 3)
- PTPN12 (protein tyrosine phosphatase non-receptor type 12)
- KCNQ5 (potassium voltage-gated channel subfamily Q member 5)
- GPHN (gephyrin)
- ERRFI1 (ERBB receptor feedback inhibitor 1)
- PHLDB2 (pleckstrin homology like domain family B member 2)
- S100A11 (S100 calcium binding protein A11)
- CAPZA1 (capping actin protein of muscle Z-line subunit alpha 1)
- POLR2A (RNA polymerase II subunit A)
- ATP11A (ATPase phospholipid transporting 11A)
- DDX5 (DEAD-box helicase 5)
- ZFAND3 (zinc finger AN1-type containing 3)
- ZCCHC7 (zinc finger CCHC-type containing 7)
- MCTP1 (multiple C2 and transmembrane domain containing 1)
- SIPA1L1 (signal induced proliferation associated 1 like 1)
- EIF5B (eukaryotic translation initiation factor 5B)
- RPLP1 (ribosomal protein lateral stalk subunit P1)
- ASAP1 (ArfGAP with SH3 domain, ankyrin repeat and PH domain 1)
- WWTR1 (WW domain containing transcription regulator 1)
- CMSS1 (cms1 ribosomal small subunit homolog)
- OSMR (oncostatin M receptor)
- ETS1 (ETS proto-oncogene 1, transcription factor)
- RPLP0 (ribosomal protein lateral stalk subunit P0)
- ATG7 (autophagy related 7)
- EIF4A1 (eukaryotic translation initiation factor 4A1)
- RYR3 (ryanodine receptor 3)
- SHB (SH2 domain containing adaptor protein B)
- HSP90AA1 (heat shock protein 90 alpha family class A member 1)
- RBM25 (RNA binding motif protein 25)
- IGF2 (insulin like growth factor 2)
- SNX9 (sorting nexin 9)
- AGO2 (argonaute RISC catalytic component 2)
- MACF1 (microtubule actin crosslinking factor 1)
- E2F3 (E2F transcription factor 3)
- IGF2BP3 (insulin like growth factor 2 mRNA binding protein 3)
- SLC38A1 (solute carrier family 38 member 1)
- ELL2 (elongation factor for RNA polymerase II 2)
- JMJD1C (jumonji domain containing 1C)
- ICAM1 (intercellular adhesion molecule 1)
- NT5E (5'-nucleotidase ecto)
- SETX (senataxin)
- IER3 (immediate early response 3)
- RRM2 (ribonucleotide reductase regulatory subunit M2)
- SHC1 (SHC adaptor protein 1)
- PXDN (peroxidasin)
- ANXA5 (annexin A5)
- PDLIM5 (PDZ and LIM domain 5)
- GNB1 (G protein subunit beta 1)
- DNAJA1 (DnaJ heat shock protein family (Hsp40) member A1)
- TUBA1C (tubulin alpha 1c)
- PFDN2 (prefoldin subunit 2)
- HMGA1 (high mobility group AT-hook 1)
- RUSC2 (RUN and SH3 domain containing 2)
- KPNB1 (karyopherin subunit beta 1)
- GRAMD1B (GRAM domain containing 1B)
- TFPI (tissue factor pathway inhibitor)
- ATP13A3 (ATPase 13A3)
- DCBLD2 (discoidin, CUB and LCCL domain containing 2)
- SHANK2 (SH3 and multiple ankyrin repeat domains 2)
